Organism: Homo sapiens
Source: Enrichr library L1000 Kinase and GPCR Perturbations
Set type: genes differentially expressed after knockdown, knockout, mutation or overexpression of the named gene
Resource: https://clue.io/

Up-regulated or higher (300):
A1CF ACBD3 ACOT11 ADAM15 ADGRB3 AFAP1 AFG2B AGPAT4 AIF1 ALDH1L1 AP4E1 AP5Z1 APAF1 APOO ARHGDIA ARHGDIG ARMCX3 ARMH3 ASB1 ATF5 ATG10 ATP1A2 ATXN3 AVPR1A BCAN
BCL10 BCL7A BLK C13ORF41 C14ORF56 C6orf120 CABP1 CACNG3 CCDC93 CCT6A CCT8L2 CD19 CDH8 CDK13 CDK5R1 CDX2 CEP250 CFAP43 CGA CHMP5 CHRNA4 CHST5 CLDN6 CMKLR2 CNGA3
COQ8B CSTF2T CTPS2 CYP2B6 CYP2C8 CYP2D6 DBT DCSTAMP DENND5B DMC1 DNAI4 DNASE1L3 DROSHA EBI3 EEA1 EFHC2 EGFR EGR1 EHD4 ELK3 ELOVL5 EPHA3 EPO EXTL1 EYA3
FAM13C FAM215A FAM224A FAM76A FBP2 FBXW4 FCN2 FEM1B FH FKBP1A FKBP6 FLT1 FLT3LG FN3K FNDC11 FOS FOXJ1 FRAS1 GABRB2 GAGE1 GFOD1 GHR GMNN GOLGA6A GPD1
GPR135 GPRASP1 GSPT1 GTPBP2 GYS2 H2AC11 H2BC11 HAO1 HCAR3 HCFC2 HDAC1 HES1 HFE HNMT HOXD12 HP HPD HS6ST1 HSP90B1 HTN1 ID2 IFNA1 IFNGR2 IL12RB1 IL13RA2
IL1RAPL2 INPP5B INTS9 IRGQ IST1 JUND KCND3 KCNE1 KCNK13 KDELR1 KIF24 KIF5A KLF11 KLHL11 KLHL12 KLHL22 KNL1 KRT35 KRT36 LAMTOR5 LARP7 LCAT LILRB2 LINC00588 LMBRD1
LOC100287590 LOC257152 LOC441204 LRRC8B LTC4S MAGEC3 MAMLD1 MASP1 MAST2 MCC MDH1 MDM2 MLLT1 MLLT10 MOB3B MRPL20 MUC7 MUTYH MYO7B N4BP3 NAB2 NAP1L2 NBEA NBR2 NCKIPSD
NDP NDST3 NDUFA13 NDUFAF1 NDUFAF5 NDUFS4 NEUROG1 NFASC NMBR NPFF NPPA NTN3 NUDT9 NYX OARD1 OFD1 OR10H2 OR2F2 OR3A3 PBRM1 PCDHA9 PCDHGA8 PCSK6 PDCD6IP PEX5L
PFDN2 PIAS2 PIP4K2B PKIG PKNOX1 PLA2R1 PLCXD1 PNLIPRP2 POLG POLG2 POLL POPDC3 PPAN PPP5C PPY PREP PRKAG2 PRPF19 PSD3 PTEN PTPN1 QKI RAB13 RAB35 RAP2B
RASA2 RASAL2 RBFA RBM17 RBM28 RBP4 RLF RORB RPL31 RREB1 RXFP3 SAA3P SACK1E SAP30L-AS1 SEC14L3 SEMA3B SIGLEC7 SIGLEC8 SLC14A2 SLC22A6 SLC25A14 SLC50A1 SLC6A9 SLC9A1 SMIM2
SNAPC3 SNHG20 SOCS6 SOX2 SOX5 SP3P SPA17 SPACA1 SPATA6L SPINK2 SPINT3 SSRP1 STX17 SUPT20H SYT12 TBX4 TIMM10B TIPARP TMEM120B TNN TRIM15 TRIP11 TSR1 TTC38 TUBG2
UBE2D1 UBQLN4 UNC45A USP27X USP5 USP8 VPS53 WAPL WARS1 XPNPEP3 XYLB YWHAE ZBTB40 ZBTB6 ZC2HC1C ZC3H14 ZFP2 ZFR ZFY ZNF154 ZNF214 ZNF334 ZNF787 ZNF80 ZNF804A

Down-regulated or lower (300):
SLCO1B1, FBRS, MTMR3, DRC11, MALT1, IL21, FAM53C, FHL2, HARS1, ADAMTS12, PVT1, ZFYVE9, SLC30A5, TRBC2, LRRFIP2, SEC24C, YIPF1, WWP1, SPAM1, DMWD, HTR3B, ADAM2, LTBP2, GDF5, NDST4,
MS4A5, FKTN, SLC8A1, DNM2, TMEM97, REXO4, RNF40, PLA2G3, FOXA2, DLGAP1, GUCA1B, YWHAH-AS1, GLYR1, ASAP3, ASIC3, GRM4, B3GNT4, UGGT1, SEPTIN8, DOLPP1, CBL, TROAP, GRIA1, FKSG49, LOC79999,
DLL3, CHRM5, LORICRIN, PIN1P1, TEDAR, ACTA2, RMND5B, NCLN, QPCT, MTNR1B, IGHG1, DNMT1, CPSF1, FOXM1, KCNK7, ALOXE3, DCAF8, REEP2, RDH8, CFAP70, TUBB1, KPNA5, CPEB1, OR1D2, GAPDH,
NUBP2, TDRKH, CYP19A1, GPR31, MGAT3, RBM19, EDAR, CFAP74, PHLDB1, NAA80, NOS1, DPF1, CALCR, VENTXP1, KIF15, VAV3, SSX3, GJB3, DHX38, SMYD5, ANGPTL3, ATP2B4, CCR4, GSN-AS1, RBM12B-AS1,
RABIF, SLC49A3, LOC100128640, MRPL48, SMAD5-AS1, CCN2, PSMD9, LINC01963, SLC6A5, HS3ST3B1, ARHGAP1, COL5A2, FBXO22, ACP6, ZNRF4, IQSEC2, CEACAM4, ZMAT4, LENEP, KDM4D, RAPGEFL1, ANKRD36BP2, SKIC3, LMF1, AFF2,
KAT6A, GINS2, HOXA3, CCN1, MYBL2, GNAS, FGF6, FDFT1, TRHR, SLC9A7, PRRG3, ZKSCAN3, KRT37, TCL6, SREK1, EHMT1, AMBN, TMSB15B, FGFR4, PFDN1, FSTL4, TRIM62, POLA2, PSORS1C1, TTC1,
BLVRA, SSX7, ADAM20, RRP1B, KRT83, UPF2, TRPV5, MBD3, OTUD4, CDKN2B, OR5I1, EBF2, WAS, PLEKHA5, FRMPD1, RPS23, RHO, COMMD9, LRRC37BP1, CACNA2D3, TBX5, ITGAE, MOS, ADGRE3, LOC100129648,
SELP, MMACHC, ADAM12, DLX6, CCDC92, CDC25C, LRP10, DENND1C, NRBP1, IQCB1, SF3B3, PAIP1, GFER, PCYT1B, NPAT, CDC6, NUP153, SLC13A4, KLF1, MRPL41, CEMIP2, CDH22, LOC730227, DDX47, NECTIN1,
PSME3IP1, TPGS2, ADAM30, GNAI2, COL4A3, PRDM5, LUZP4, EGF, GSTT4, TBL1Y, PBXIP1, ZWINT, ACAD10, DSG1, LIN37, ULBP1, CNGB3, MYL9, PTOV1, ALG12, FASTK, LIG3, NCR1, MYH15, IL4,
SH3TC2, DRICH1, FASLG, PLAC4, RCAN3, WNT6, ALOX12B, KIT, LOC254896, REG1CP, ODF1, SDC1, NPY4R, IL3, B4GALT7, LMAN1L, ATF6B, CENPN, KLHL18, ZSCAN16, TIMP1, PRUNE2, EDA, JAK3, IRS1,
PRKG2, MTMR8, TNK1, ACAP2, RBMS2, ONECUT1, ARB2A, ART1, LBR, NFKB2, DIAPH2-AS1, CD1C, HSPA1L, GLT8D2, UBE2D2, RHCE, FLJ11710, CARD14, COCH, ZSCAN32, PPP2R3C, TUBG1, PHF2, POLH, PPIAL4A,
TMEM50A, AIMP2, ROR1, FNDC8, IDUA, MYO9A, FARSA, TIAM1, CORT, PHF24, KCNA4, TEX13B, TOR1A, BEND5, ARL2BP, SH3BP1, LOC100506571, ZNF35, VDAC3, CST8, CYP24A1, CAPN10, CTSW, WDR55, KRTAP2-4

Gene list: GPR84 knockdown 96h HA1E
